Gene set: rnf2 21051595 92dot1 lof human gpl10558 gse24896
Species: Homo sapiens
Database: Enrichr library TF-LOF Expression from GEO
Study: GSE24896
Set type: genes differentially expressed after knockdown, knockout, mutation or overexpression of the named gene
Resource: http://www.ncbi.nlm.nih.gov/geo/

Up-regulated or higher (225):
TPRG1L, PATE3, VCPKMT, DGKI, NCKAP5, ZWILCH, PLCL1, CBY1, LOC653712, MSRB3, RO60, MIR384, DRC3, GSTK1, EFR3A, NRBF2, RABGGTB, SEPTIN10, L3MBTL2, EIF3B, SSX3, HEATR5B, ENOX2, OR52J3, NPEPPS,
MTAP, MDM2, STAM, SC5D, DKFZP564C152, CAMK2G, LONRF1, LINC01816, MCL1, CCNC, ADGRE5, LCE1A, OGDH, GPR19, CAPZB, ATM, CLTB, MAP2K5, MBTPS1, ANO1, PFKFB1, PHOSPHO2, RTN4, SGCD, SND1,
BIRC7, LRRC8A, HRNR, TFIP11, CYC1, LSM3, CARD11, NNAT, SLC9A3-OT1, TBX6, HGF, EIF3K, PARP10, DNAH12, CDC42BPA, TRIM7, HSD3B2, SEC13, SNCA, H4C15, TFAP2A, S100A4, TAOK3, QTMAN, RNY3,
CRYBA2, TBPL2, OR12D2, FBXO11, MAPT, ATG4C, ALG3, IQCK, CORO2B, ANKRD27, IKBKB, RASSF1, PNPLA5, TPK1, UQCC5, SUMO1P1, SCN9A, SP100, PEX26, RECQL5, R3HDM1, WDR89, KCTD10, TMEM208, TADA3,
MARK2, TMEM273, PAR1, NDUFB6, ETFDH, TSC1, ITGB5, SLC52A1, EIF3CL, OSBPL9, EPHA10, SERF2, KBTBD2, SPDYE2B, METTL15, ZNF32, ING3, SLC12A7, PYROXD1, LMTK1, TSPAN4, WWC3, IFNA13, CD53, PHF7,
DDX10, BLCAP, CMAS, RUFY1, SYCP2L, ZSWIM7, ANXA6, WDR1, ARL5B, COL5A2, IGFL3, AADAT, MRPS11, DNAJC2, LINC00051, UNCX, SMS, HERC4, COL11A1, LGALS9C, MIR26A2, TBX18, RXFP3, PABPC1L2B, RTBDN,
AKIP1, VN1R2, SYS1, PGM5, UBE2Z, ANXA2, ELP6, ACSL3, PARVB, RPS7, ANKRD52, SLC39A4, ATG12, ATP6V1A, KRTAP3-1, FGF6, SDHAP3, HIF1AN, GET4, STX12, MAP2K4, SUSD4, ARL1, PFN1, KRT76,
GPR108, GGT2P, RNF41, TBC1D8B, AP3M1, APRG1, MIR486-1, NKX6-3, RP9, MIR1197, ICOSLG, LINC00160, GSTA7P, SPMIP6, SDHAF1, HNMT, ISCU, ATP2B3, EBF2, HEPHL1, GNPDA1, TRAK2, GAGE12J, CRMP1, TCEAL7,
PUS1, ARL5A, TCEA3, TPST1, AREG, TBC1D20, SLC35G5, EXOSC8, NPTN, PPIE, ATG7, TEFM, CHRNB1, XPO6, FRS3, PSMB3, SLC50A1, CUL4B, KIF27, SLC2A3, PPP3CB, GABPA, TXLNA, COLEC11, ANO3

Down-regulated or lower (308):
ABCB9, ADAM5, ADGRG2, ADH7, AKR1B1, AKR1C4, ALDH18A1, ALKBH3, AOC1, APC2, ARHGAP25, ARHGAP35, ARHGEF7, ARK2N, ATP4B, ATP6V0C, ATP7B, ATPAF2, ATXN1L, BAP1, BBS7, BCAT2, BCCIP, BEND2, BPIFA1,
BRI3, C1orf115, C1orf159, C1orf198, C1orf216, C1R, C4BPA, CA11, CADM4, CASTOR2, CCDC126, CCDC180, CCND1, CCR2, CD24, CD3D, CDC14B, CDK2AP1, CEBPA, CGN, CHPT1, CHST2, CHST3, CLDN23, CNPY4,
COL15A1, COL6A6, COMMD7, COP1, COX6B2, CRNKL1, CS, CTDSP1, CTNND1, CYFIP2, CYP1B1, CYP2C19, DANCR, DCAF4, DCTN6, DEAF1, DENND4C, DHDDS, DLD, DNAJC22, DRC8, EDC3, EFNB2, EFR3B, EFTUD2,
EHMT1, EIF2S2, EIF4E3, ELOB, ELP1, EML1, EML3, EPS8L3, ERAL1, ESX1, FAM163A, FAM20B, FASTKD2, FBXO5, FDXACB1, FGD3, FGFR3, FMR1, FOXF2, FUCA1, G6PC2, GINM1, GLG1, GNG4, GNS,
GPAT2, GPD1L, GPX8, GRAP, GSDMA, GSTA2, GSTO2, GTPBP6, HAS2, HEY1, HLA-B, HLA-H, HOXC8, HPDL, HTRA1, ID1, IDH3A, IFNGR2, IGFBP4, IGFBP5, IL13RA1, IL9, IQGAP2, ISG20, ISOC2,
ITGA2, ITGAV, ITPRID1, JAM3, KATNB1, KAZALD1, KBTBD11, KCNA1, KCNH7, KIAA0825, KIAA1586, KIF3B, KMT2C, KMT2E, LAMC2, LAPTM4B, LDB2, LDHB, LILRA4, LIMCH1, LMNB2, LOC100128881, LOC728190, LSAMP, LYN,
LYPD6B, LYSMD2, MARF1, MBD6, MEAK7, METTL9, MICOS13, MIMS2, MIR555, MOCS1, MPRIP, MRPL12, NADK2, NAE1, NANOS1, NDUFB5, NLGN1, NMB, NOC2L, NOP14, NPRL3, NR2F2, NUFIP1, NYNRIN, OGDHL,
OIP5, OR10A6, OR2T8, OR4C12, PACRG, PANK4, PARP14, PC, PCDHB10, PCOLCE2, PCSK5, PDLIM3, PFDN5, PIGS, PIN4P1, PITX1, PKP4, PLEKHG5, PMEPA1, PNMA2, PPP1R13B, PPP1R16A, PPP3CC, PRKCZ, PRKG2,
PROK2, PSMB7, PSMD7, PTPN12, PTPN3, PUDP, PYCARD, QDPR, RAB11FIP1, RAB31, RAB3IP, RAC2, RALGDS, RBBP8, RCAN1, RELN, RHPN2, RIMS3, RIN2, RIOK1, RN7SK, RNF11, RNF157, RNU4-2, RNU6-1,
RNU6-15P, RPL22L1, RPL28, RPS15A, RPUSD4, RUNX1-IT1, RYK, S100A1, SCARNA11, SCARNA13, SCD, SCML2, SEC14L2, SECISBP2L, SEPHS1, SERF1B, SFRP1, SH3BGRL2, SH3GL3, SIDT2, SLA2, SLC15A4, SLC20A1, SLC25A23, SLC30A9,
SLC39A8, SLC68A1, SLC6A15, SLCO4A1, SMYD2, SNAI2, SNORD95, SNRPD3, SOX8, SP110, SRPX2, SSX2, ST3GAL5, ST7, STARD10, STEAP2, SUMO3, SVIL, TAF3, TANC2, TANK, TAS2R45, TBC1D9, TCEAL3, THRA,
TIMP2, TJP2, TLCD5, TLE5, TMEM132D, TMEM216, TNFAIP1, TNFRSF19, TRAPPC13, TRIM24, TRIM33, TSHR, TSPAN13, TSPAN7, TTTY18, UBE2T, UBQLN4, UPRT, VCX2, VDR, VRK1, WHAMMP3, WNK1, ZAR1, ZBTB34,
ZDHHC13, ZFYVE28, ZNF432, ZNF672, ZNF704, ZNF740, ZNF782, ZNF813
